Organism: Homo sapiens
Source: Harmonizome dataset NIBR DRUG-seq U2OS MoA Box Gene Expression Profiles
Set type: drug perturbation
Association: gene-drug perturbation associations by differential expression of gene following drug perturbation
Measurement: gene expression by RNA-seq

Increased expression (13):
- COX7C (cytochrome c oxidase subunit 7C)
- RPL31 (ribosomal protein L31)
- RHOG (ras homolog family member G)
- PSME2 (proteasome activator subunit 2)
- FAU (FAU ubiquitin like and ribosomal protein S30 fusion)
- RSL24D1 (ribosomal L24 domain containing 1)
- RPS10 (ribosomal protein S10)
- MDH2 (malate dehydrogenase 2)
- RPLP1 (ribosomal protein lateral stalk subunit P1)
- C19orf33 (chromosome 19 open reading frame 33)
- MGST2 (microsomal glutathione S-transferase 2)
- TMEM258 (transmembrane protein 258)
- RPL35 (ribosomal protein L35)

Decreased expression (3):
- SAFB (scaffold attachment factor B)
- SEC14L3 (SEC14 like lipid binding 3)
- TERF2 (telomeric repeat binding factor 2)

Gene set: AE-85-LR48_0.1uM
Dose=0.1uM, SB-435495, Lipoprotein Associated Phospholipase A2 (Lp-PLA2) Inhibitors;Signal Transduction Modulators targeting PLA2G7 (Novartis, 10417440)
Link: https://pubchem.ncbi.nlm.nih.gov/compound/10417440
